mestranol-4792
Homo sapiens, Harmonizome dataset CMAP Signatures of Differentially Expressed Genes for Small Molecules

Set type: small molecule perturbation
Association: gene-small molecule associations by differential expression of gene following small molecule perturbation
Measurement: gene expression by microarray

Increased expression (97):
ACP3, ALDOB, ATM, ATP8B1, BIRC7, C8ORF60, CASP3, CDKAL1, CEACAM5, CEMP1, CHAC1, CHKB, CHRNA4, CLCN7, CTSZ, DNAI4, DOK1, DSCAM, DST, EFNA3, EGF, EGR1, EGR3, EMID1, EML2,
EPHA1, EPOR, ERO1B, ESR2, FGF18, FGFR1, FYB1, GLRA1, GRM8, GZMK, HFE, HNRNPA3P1, HSD3B2, HSPG2, IFT27, IFT38, IGSF6, JUN, KCNH2, KIF5A, KSR1, LEFTY1, LILRB3, LTBP4, MAFF,
MC2R, MCAM, MCOLN3, MED25, MGC2889, MT1F, MT1H, MT1HL1, MT1X, MT2A, MUC6, NFX1, NIPAL2, NMBR, NUDT7, OASL, OGFR, PHF1, PLAUR, POLL, PSD4, PTGDR2, RAB11FIP3, RAD51B, RUNX1,
SARM1, SBNO1, SEMA3B, SERPINA5, SERPINB8, SFTPB, SNCA, TAL1, TBXA2R, TFEB, THBS3, TMEM158, TNFAIP2, TP53I11, TRIL, TRIM2, TSC22D4, UBOX5, USB1, ZC3H13, ZMYND8, ZNF222

Decreased expression (98):
- ACTR8 (actin related protein 8)
- NEK11 (NIMA related kinase 11)
- IREB2 (iron responsive element binding protein 2)
- LOC730101 (uncharacterized LOC730101)
- TTLL1 (TTL family tubulin polyglutamylase complex subunit L1)
- CNNM1 (cyclin and CBS domain divalent metal cation transport mediator 1)
- NR1D2 (nuclear receptor subfamily 1 group D member 2)
- TNS3 (tensin 3)
- LCP1 (lymphocyte cytosolic protein 1)
- NFE2L3 (NFE2 like bZIP transcription factor 3)
- MINPP1 (multiple inositol-polyphosphate phosphatase 1)
- ZNF623 (zinc finger protein 623)
- H2AC14 (H2A clustered histone 14)
- CRIP1 (cysteine rich protein 1)
- CCDC88C (coiled-coil and HOOK domain protein 88C)
- CHCHD3 (coiled-coil-helix-coiled-coil-helix domain containing 3)
- IRF6 (interferon regulatory factor 6)
- MEX3C (mex-3 RNA binding family member C)
- CLDN15 (claudin 15)
- BAG2 (BAG cochaperone 2)
- CASD1 (CAS1 domain sialic acid O acetyltransferase 1)
- PHC1 (polyhomeotic homolog 1)
- LGR4 (leucine rich repeat containing G protein-coupled receptor 4)
- TWSG1 (twisted gastrulation BMP signaling modulator 1)
- WDCP (WD repeat and coiled coil containing)
- PEX26 (peroxisomal biogenesis factor 26)
- RPS6KC1 (ribosomal protein S6 kinase C1)
- SNAI2 (snail family transcriptional repressor 2)
- GTF3C3 (general transcription factor IIIC subunit 3)
- DOCK1 (dedicator of cytokinesis 1)
- GPRASP1 (G protein-coupled receptor associated sorting protein 1)
- BBS7 (Bardet-Biedl syndrome 7)
- SH2B3 (SH2B adaptor protein 3)
- MARF1 (meiosis regulator and mRNA stability factor 1)
- TP53BP2 (tumor protein p53 binding protein 2)
- QTRT1 (queuine tRNA-ribosyltransferase catalytic subunit 1)
- TGDS (TDP-glucose 4,6-dehydratase)
- DYNC2H1 (dynein cytoplasmic 2 heavy chain 1)
- BPNT2 (3'(2'), 5'-bisphosphate nucleotidase 2)
- KLHL2 (kelch like family member 2)
- MRPL44 (mitochondrial ribosomal protein L44)
- ZNF107 (zinc finger protein 107)
- GABPA (GA binding protein transcription factor subunit alpha)
- SCML2 (Scm polycomb group protein like 2)
- SLC44A1 (solute carrier family 44 member 1)
- ZNF571 (zinc finger protein 571)
- PPCS (phosphopantothenoylcysteine synthetase)
- PCMTD2 (protein-L-isoaspartate (D-aspartate) O-methyltransferase domain containing 2)
- PCNX4 (pecanex 4)
- CENPC (centromere protein C)
- RANBP17 (RAN binding protein 17)
- ZNF184 (zinc finger protein 184)
- FAIM (Fas apoptotic inhibitory molecule)
- HP1BP3 (heterochromatin protein 1 binding protein 3)
- RIDA (reactive intermediate imine deaminase A)
- SLC8B1 (solute carrier family 8 member B1)
- SPRY2 (sprouty RTK signaling antagonist 2)
- PPWD1 (peptidylprolyl isomerase domain and WD repeat containing 1)
- RGS17 (regulator of G protein signaling 17)
- DCTN4 (dynactin subunit 4)
- BRIP1 (BRCA1 interacting DNA helicase 1)
- CAMKMT (calmodulin-lysine N-methyltransferase)
- GCNT1 (glucosaminyl (N-acetyl) transferase 1)
- COCH (cochlin)
- H2AC13 (H2A clustered histone 13)
- C10orf88 (chromosome 10 open reading frame 88)
- GADD45G (growth arrest and DNA damage inducible gamma)
- ZIC1 (Zic family zinc finger 1)
- ZNF492 (zinc finger protein 492)
- MNS1 (meiosis specific nuclear structural 1)
- SEC24B (SEC24 homolog B, COPII component)
- IFIT1 (interferon induced protein with tetratricopeptide repeats 1)
- GATA6 (GATA binding protein 6)
- TMEM53 (transmembrane protein 53)
- ZNF324 (zinc finger protein 324)
- SH2D4A (SH2 domain containing 4A)
- MAGEF1 (MAGE family member F1)
- IL17RA (interleukin 17 receptor A)
- FBXO22 (F-box protein 22)
- PPP4R3B (protein phosphatase 4 regulatory subunit 3B)
- TENT5C (terminal nucleotidyltransferase 5C)
- MBIP (MAP3K12 binding inhibitory protein 1)
- IFI6 (interferon alpha inducible protein 6)
- PDP1 (pyruvate dehydrogenase phosphatase catalytic subunit 1)
- ZNF143 (zinc finger protein 143)
- DEAF1 (DEAF1 transcription factor)
- CILK1 (ciliogenesis associated kinase 1)
- EGLN3 (egl-9 family hypoxia inducible factor 3)
- CENPQ (centromere protein Q)
- PRPF39 (pre-mRNA processing factor 39)
- ANKRA2 (ankyrin repeat family A member 2)
- OTUD3 (OTU deubiquitinase 3)
- GHR (growth hormone receptor)
- MGC12488
- SCML1 (Scm polycomb group protein like 1)
- MAP2K4 (mitogen-activated protein kinase kinase 4)
- TMEM230 (transmembrane protein 230)
- TRIM25 (tripartite motif containing 25)
